Organism: Homo sapiens
Source: Harmonizome dataset Tahoe Therapeutics Tahoe 100M Perturbation Atlas
Set type: drug perturbation
Association: gene-drug perturbation associations by differential expression of gene following drug perturbation
Measurement: gene expression by RNA-seq

Increased expression (100):
- HSP90AA1 (heat shock protein 90 alpha family class A member 1)
- MAML2 (mastermind like transcriptional coactivator 2)
- MBNL2 (muscleblind like splicing regulator 2)
- EZR (ezrin)
- ITGA6 (integrin subunit alpha 6)
- APLP2 (amyloid beta precursor like protein 2)
- ASPH (aspartate beta-hydroxylase)
- ANXA1 (annexin A1)
- LMO7 (LIM domain 7)
- HSP90AB1 (heat shock protein 90 alpha family class B member 1)
- ENO1 (enolase 1)
- LCN2 (lipocalin 2)
- EEPD1 (endonuclease/exonuclease/phosphatase family domain containing 1)
- POTEF (POTE ankyrin domain family member F)
- SYNE2 (spectrin repeat containing nuclear envelope protein 2)
- HNRNPA2B1 (heterogeneous nuclear ribonucleoprotein A2/B1)
- PKM (pyruvate kinase M1/2)
- ZSWIM6 (zinc finger SWIM-type containing 6)
- IMMP2L (inner mitochondrial membrane peptidase subunit 2)
- AGR3 (anterior gradient 3, protein disulphide isomerase family member)
- EHBP1 (EH domain binding protein 1)
- CDK6 (cyclin dependent kinase 6)
- MBNL1 (muscleblind like splicing regulator 1)
- PCBP2 (poly(rC) binding protein 2)
- AHR (aryl hydrocarbon receptor)
- AREG (amphiregulin)
- FAT1 (FAT atypical cadherin 1)
- TOP2A (DNA topoisomerase II alpha)
- INTS6 (integrator complex subunit 6)
- PDLIM5 (PDZ and LIM domain 5)
- HSPD1 (heat shock protein family D (Hsp60) member 1)
- ESYT2 (extended synaptotagmin 2)
- PTPRK (protein tyrosine phosphatase receptor type K)
- DST (dystonin)
- SET (SET nuclear proto-oncogene)
- GDA (guanine deaminase)
- TNIK (TRAF2 and NCK interacting kinase)
- PGK1 (phosphoglycerate kinase 1)
- AGAP1 (ArfGAP with GTPase domain, ankyrin repeat and PH domain 1)
- SPTAN1 (spectrin alpha, non-erythrocytic 1)
- TEAD1 (TEA domain transcription factor 1)
- HNRNPA1 (heterogeneous nuclear ribonucleoprotein A1)
- LIMA1 (LIM domain and actin binding 1)
- DSTN (destrin, actin depolymerizing factor)
- CRIM1 (cysteine rich transmembrane BMP regulator 1)
- VEGFA (vascular endothelial growth factor A)
- KTN1 (kinectin 1)
- CYP3A5 (cytochrome P450 family 3 subfamily A member 5)
- POF1B (POF1B actin binding protein)
- RASEF (RAS and EF-hand domain containing)
- ASAP2 (ArfGAP with SH3 domain, ankyrin repeat and PH domain 2)
- PCSK5 (proprotein convertase subtilisin/kexin type 5)
- EMP1 (epithelial membrane protein 1)
- YWHAG (tyrosine 3-monooxygenase/tryptophan 5-monooxygenase activation protein gamma)
- EGFR (epidermal growth factor receptor)
- NCEH1 (neutral cholesterol ester hydrolase 1)
- KLF5 (KLF transcription factor 5)
- DLC1 (DLC1 Rho GTPase activating protein)
- RRM2 (ribonucleotide reductase regulatory subunit M2)
- PCM1 (pericentriolar material 1)
- EFNB2 (ephrin B2)
- DYNLT3 (dynein light chain Tctex-type 3)
- FOSB (FosB proto-oncogene, AP-1 transcription factor subunit)
- DOCK5 (dedicator of cytokinesis 5)
- PPP1R15A (protein phosphatase 1 regulatory subunit 15A)
- TRA2A (transformer 2 alpha homolog)
- CENPF (centromere protein F)
- SLC38A2 (solute carrier family 38 member 2)
- RPS12 (ribosomal protein S12)
- ATXN1 (ataxin 1)
- ECT2 (epithelial cell transforming 2)
- IGF2BP2 (insulin like growth factor 2 mRNA binding protein 2)
- PHLDA1 (pleckstrin homology like domain family A member 1)
- P4HA1 (prolyl 4-hydroxylase subunit alpha 1)
- CATSPERB (catsper channel auxiliary subunit beta)
- TMOD3 (tropomodulin 3)
- EFNA5 (ephrin A5)
- GPRC5A (G protein-coupled receptor class C group 5 member A)
- TPM3 (tropomyosin 3)
- CAPZA2 (capping actin protein of muscle Z-line subunit alpha 2)
- UBASH3B (ubiquitin associated and SH3 domain containing B)
- P4HB (prolyl 4-hydroxylase subunit beta)
- DNAJA1 (DnaJ heat shock protein family (Hsp40) member A1)
- HSPH1 (heat shock protein family H (Hsp110) member 1)
- DNAJC5 (DnaJ heat shock protein family (Hsp40) member C5)
- ERRFI1 (ERBB receptor feedback inhibitor 1)
- RAPGEF2 (Rap guanine nucleotide exchange factor 2)
- EGLN3 (egl-9 family hypoxia inducible factor 3)
- TBL1XR1 (TBL1X/Y related 1)
- NPM1 (nucleophosmin 1)
- SLTM (SAFB like transcription modulator)
- FAM107B (family with sequence similarity 107 member B)
- RNASE1 (ribonuclease A family member 1, pancreatic)
- ANLN (anillin, actin binding protein)
- ERO1A (endoplasmic reticulum oxidoreductase 1 alpha)
- ARHGAP29 (Rho GTPase activating protein 29)
- AKAP13 (A-kinase anchoring protein 13)
- ARHGAP26 (Rho GTPase activating protein 26)
- MYADM (myeloid associated differentiation marker)
- TES (testin LIM domain protein)

Decreased expression (100):
HSPA5 FGFR2 CEACAM5 TPT1 H1-0 EIF1 RRBP1 ARL6IP1 TMSB10 GFPT1 CD2AP PRSS3 HSP90B1 PTMA HLA-C TMEM45B ST14 HLA-E TMC5 GARS1 PARP4 CTNND1 RBM39 PDIA4 SLC7A11
ACTN4 DDX5 TNFRSF10B MUC17 EPCAM TAX1BP1 RAB1A ZC3H12B ANXA2 ELF3 SCD WARS1 LLGL2 ARFGEF2 ANKHD1 SLC25A36 STK24 GPX2 HSD17B12 CEACAM1 ATM PLSCR1 XAF1 CALR ITFG1
MON2 NECTIN2 SEL1L NCOA7 KLF6 TNFRSF21 SH3RF1 MUC13 FDFT1 S100A10 H3-3B GAK KLF3 LOC102724023 CLINT1 NF1 AOPEP AVL9 CD55 ACTG1 UBE4A ITGB4 TM4SF1 SLC38A1 BCL2L1
TRIM31 AP3B1 NFX1 ZFAND3 RAB2A RNF213 ABHD17C RSL1D1 ALDOC PMM2 TRPC4AP TNRC18 SHB KDM3A RPL34 SHROOM3 ASNS STAT1 GRB2 TAF1D EXT1 MGAM2 EIF4H ARF1 CEACAM6

Set: Busulfan_KATO III
Busulfan perturbation in KATO III cell line (Tahoe Therapeutics)
